# BRD-K80970344_-666_HEPG2_6.0_h_10.0_um

Organism: Homo sapiens
Source: Harmonizome dataset LINCS L1000 CMAP Signatures of Differentially Expressed Genes for Small Molecules
Set type: small molecule perturbation
Association: gene-small molecule associations by differential expression of gene following small molecule perturbation
Measurement: gene expression by L1000 assay

Increased expression (26):
- 1060P11.3
- AKR1B10 (aldo-keto reductase family 1 member B10)
- AKR1C3 (aldo-keto reductase family 1 member C3)
- BAG3 (BAG cochaperone 3)
- CADM1 (cell adhesion molecule 1)
- DNAJB1 (DnaJ heat shock protein family (Hsp40) member B1)
- EPHX1 (epoxide hydrolase 1)
- G6PD (glucose-6-phosphate dehydrogenase)
- GATA3 (GATA binding protein 3)
- GCLC (glutamate-cysteine ligase catalytic subunit)
- GCLM (glutamate-cysteine ligase modifier subunit)
- GNAS (GNAS complex locus)
- HBD (hemoglobin subunit delta)
- HMOX1 (heme oxygenase 1)
- HSPA1A (heat shock protein family A (Hsp70) member 1A)
- HSPB8 (heat shock protein family B (small) member 8)
- ME1 (malic enzyme 1)
- MIR22HG (MIR22 host gene)
- MLLT11 (MLLT11 transcription factor 7 cofactor)
- NQO1 (NAD(P)H quinone dehydrogenase 1)
- SLC7A11 (solute carrier family 7 member 11)
- SQSTM1 (sequestosome 1)
- TALDO1 (transaldolase 1)
- TRIM16 (tripartite motif containing 16)
- TXNRD1 (thioredoxin reductase 1)
- UCHL1 (ubiquitin C-terminal hydrolase L1)

Decreased expression (19):
ADGRG6, ANPEP, AREG, CD200, CDH1, CXADR, ENC1, EREG, IGF2BP3, IGFBP2, IKZF1, MAN1A1, MARCKS, NT5E, OLFM1, PCK1, PIK3R1, PROM1, SOX9
